# GPR152 knockdown 96h MCF7

Organism: Homo sapiens
Source: Enrichr library L1000 Kinase and GPCR Perturbations
Set type: genes differentially expressed after knockdown, knockout, mutation or overexpression of the named gene
Resource: https://clue.io/

Up-regulated or higher (300):
DEPTOR, VEGFD, PAFAH1B2, RYR2, PURG, ZNF354A, H2AZ2, KIAA0753, KLHL21, OR1E1, AIRE, H2AC16, INPP4B, LGALS13, NCR2, HSDL2, SPANXC, SCAPER, APOC3, SIGLEC8, CREB5, C9ORF38, DCAF1, FGF23, PSORS1C1,
VAC14, SCAMP5, RIOX2, MAGEA8, ZNF562, TSC22D3, CPQ, DNAJC9, LOC100505960, SNX29, ADAM12, AMPH, NR2F6, EPRS1, TMEM134, GPR32, PLEKHM1, IFT54, KLHL28, ELOVL5, OR3A3, TNC, RACK1, N4BP2L2-IT2, XIAP,
DDX23, KBTBD4, PPP1R15A, CHAT, ZNF493, CHRDL1, ZNF214, JHY, RTP4, TBC1D2B, TEK, TTYH1, HNRNPA3P1, ZBTB44, SNRPA, KCTD15, SLC22A14, CYRIB, MFN1, KCNJ5, SENP2, FAU, IKBKB, NIPAL3, FLJ11292,
EPB41L5, GJA8, FGD1, ALAS1, PPEF1, TAGLN3, GDF10, WASF3, IFNA5, AOC2, PAX4, SLC25A14, ZBTB40, ZNF343, TACR1, EFR3A, ESM1, ZNF136, COL11A2, DESI1, TAF10, DNAJC17, RAB30, SPART, USE1,
PACC1, SCN1A, PAK1, TRD, MED17, DTX3, DFFA, LRRC49, UBR2, NEU3, TAAR2, WWP2, SNX13, MTRF1L, TNNI3, UNC5B, DNAL4, SI, LOC100127972, CXCR1, PSD3, PRPH2, GCNT4, ANKRD49, CCR2,
TOX4, MTFR1, ATP6V1G1, PARK7, PSAP, NOL12, SQOR, GALNT8, CYSLTR1, PTGS2, ADCY6, PABPN1, EPS15L1, MSX1, RAD52, ANP32B, PNISR, TRPM3, POLR2J4, TPSD1, CYP2U1, ZNF224, DAGLA, MYCNOS, DDR1-DT,
SLTM, CLIC5, PCNX1, CHST4, LCP2, OTUD4, HSD17B1, ALX3, ANO1, TIMM8B, IL18BP, ASIC2, HTR1A, ISG20L2, ART1, AGO4, SLC38A2, ALOX12P2, OR2J3, IL33R, HSPB3, DMC1, BTC, KLHL35, KIAA0509,
PIBF1, KRT35, SSUH2, CHD2, CALR, ADGRE3, GLT8D2, UBQLN4, EVI5, QPCTL, TIMM50, CASP10, IFNA10, CTCF, NXPH4, ZNF268, ATR, CC2D2B, RRAGB, EDA, POU2F1, CIITA, PRKN, USP29, RPL7,
CD2BP2, FOXRED2, PPBPP2, IFNA21, EPAS1, DKC1, MAST2, DLEC1, OR1G1, GJB4, OR1D2, NR2E3, CASS4, AAK1, TAS2R16, RAPGEF1, MTNR1A, RHPN1-AS1, FASN, GPATCH8, DNAI1, MSH4, FIS1, C11ORF48, WDR5B,
LOC100505870, KRTAP5-8, GPR173, RNF40, RALYL, PTPRO, WNT1, SLC25A10, INSL6, NIT1, LAP3, RGS3, IL5RA, CCDC90B, PSMD9, TARDBP, SLCO1A2, HTR1B, ZBTB7A, MAPKBP1, MACF1, OGFOD1, LAT2, WNK1, CFAP46,
CNTN5, MAN2B2, SYNC, ART4, GM2A, OR5I1, KRTAP2-4, DHX58, BCL2L13, PLG, BTBD18, CYP2C8, ITPKC, PRO2964, SMARCD1, CEP41, LAMA3, LOC729164, EXO5, HRH4, GPR3, HCAR3, SLC16A5, RFPL1S, ARHGEF2,
COXFA4L2, ALPK1, H2AC4, CYFIP1, MDM2, PHF20, LOC92249, SLC16A4, SMARCA2, C5AR2, RWDD1, UPP1, B9D2, KCNC1, LOC100093698, ASH1L, KDSR, ZNF331, PCDHGB5, PDPR, COPS2, ADTRP, APOO, CCDC28A, SEC63

Down-regulated or lower (300):
ABHD5 ACADS ACVR2A ADAMTS8 ADAMTSL2 ADGRB1 ADRA1A AGAP2 AKR1D1 ANAPC2 ANGPT4 ANKRD26 ANKZF1 AP4S1 APC2 APPBP2 ARHGAP1 ARSF ASMTL-AS1 ATAD2B ATP2C1 ATP6V1D ATXN1 ATXN7L1 BCAS3
BCAT2 BDH1 BLVRA BRD3OS BUB1 C14ORF56 C22orf31 C2orf42 C2orf72 CACNB3 CADM3 CCDC121 CCR4 CCT8 CCT8L2 CD93 CDK6 CDKL1 CDX4 CEMP1 CHIA CIZ1 CKAP5 CLBA1 CLDN9
CLPP CLTC COG4 COL4A3 COMT COPS7B COPS8 COX11 COX6B1 CPLANE2 CPT2 CUZD1 CYP2D6 DAPK3 DDX54 DGKE DLK2 DRD3 DTNB DUS2 ECH1 EEF1G EFNA2 EIF2B2 ENTPD2
EPB41L4A-DT EPHB4 EPM2AIP1 ERBB3 ESD ETV2 EVL FAM107A FARP2 FCAR FCN2 FLJ13224 FNDC11 FOSL1 FRS2 GID8 GIPR GP2 GPD2 GPR25 GPR4 GPT GRAMD4 GRB14 GRIN2B
GTF3C4 H2BC11 H2BC17 HDAC6 HES2 HMGCL HMGN1 HNF1A HNF4A HNRNPM HOXD9 HS2ST1 IDH3G IGH INPP5J INSL3 INTS15 IRGC ITGAE ITGB5 JMJD6 KANK3 KCMF1 KCNC4 KHDRBS1
KIF25 KLF17P1 KLK15 KRT8 LBR LHX5 LIMK1 LMNA LOC100129648 LOC100130741 LOC644450 LOC646934 LPA LRIT1 LRRC20 LUC7L MACO1 MALT1 MCCC2 MFAP3 MLLT11 MMRN1 MRPL23 MRPL58 MRPS30
MSH6 MT4 MTCH2 MTNR1B MUSK MYO7A NABP1 NACA2 NCF1C NCR3 NDUFS1 NELFB NEU2 NEURL1 NFS1 NOP10 NOVA2 NPDC1 NPPC NUCKS1 OGFR OGG1 OSBPL7 OTUD7B OVOL2
PAK2 PAX2 PCDHA2 PCDHA5 PCDHB11 PCDHB13 PCMT1 PEPD PI4KB PIGC PKNOX1 PLCG1 PNLIPRP1 POFUT1 POLR2B PPID PPIEL PPM1B PRKAR1B PRKCD PRPF18 PSMD1 PTPN21 PXN QRICH1
RAB40A RAD23B RAD9A RANBP2 RBMXL2 RFC2 RGS11 RITA1 RPIA RPLP1 RPS10 RPS13 SAFB2 SARDH SBNO1 SCN5A SCTR SEC22A SEMA4C SEMA6B SEMG2 SERPINA7 SETD1A SGCA SGSH
SH2D1A SH2D3A SHANK1 SIKE1 SKP1 SLC16A6 SLC19A3 SLC26A1 SLC35D2 SLC45A2 SLC6A7 SLC9A1 SNF8 SNRNP25 SNTB2 SOAT2 SOCS5 SOX30 SPATA20 SPHK2 SPOUT1 SPRED2 SSR3 ST8SIA1 STK25
STUB1 SULT4A1 SYNE2 SYT1 TACO1 TATDN2 TBC1D2 TBC1D8 TBCCD1 TCEAL2 TCEAL4 TCL6 TEX261 TGM1 TIMP4 TLK2 TLX3 TMEM184C TMEM260 TMF1 TNXB TP53TG5 TRBV10-2 TSN TSR2
TSSK1B TUBB6 UBE3B UBR4 UBXN4 UCN UQCRC1 USF2 USP19 USP7 VENTX VIPAS39 WASHC3 WDCP YTHDC2 YY1AP1 ZBTB7B ZC3H7A ZFP37 ZFR2 ZFTRAF1 ZNF174 ZNF639 ZPR1P1 ZSCAN12
